Organism: Rattus norvegicus
Source: Enrichr library DrugMatrix
Set type: genes differentially expressed in rat or human cells and tissues after a compound
Resource: https://ntp.niehs.nih.gov/drugmatrix/

Up-regulated or higher (322):
Aadat, Abhd17c, Acss2, Acy1, Auh, Agtrap, Agxt2, Ahcy, Ak4, Akr7a3, Alpk3, Amacr, Ammecr1l, Ankrd37, Apoe, Arg2, Asic3, Aspa, Atf3, Atp1b1, Atp5mc1, Atp6v0b, Atp6v0e2, Atp6v1f, B3galnt1,
B3GNT1, Babam2, Banf1, Bri3, Btg2, C10h5orf15, C18h18orf32, C1qa, C1qb, C1qc, Canx, Capn15, Cbr4, Ccng1, Cd63, Cdkn1c, Cdo1, Cebpd, Cela1, Chmp5, Chpt1, Churc1, Ciao2a, Cisd2, Clec4a3,
Cmbl, Cmc1, Cndp1, Comt, Cox19, Cox7a2l, Crem, Crym, Cryz, Csad, Csde1, Ctbp1, Cth, Ctsh, D2hgdh, Dapk1, Ddx24, Depp1, Dhtkd1, Dph3, Dpys, Dstn, Dusp2, Dusp5, Eef1b2,
Ephx1, Ephx2, Erlin1, Esd, Espn, Etnk1, F3, Faap24, Fads1, Fah, Fcgr3a, Fh, Fhl1, Fhl2, Fmo3, Gadd45a, Gadd45gip1, Gamt, Gclm, Ghdc, Glyatl2, Gpx2, Grhpr, Gss, Gsta2,
Gstm1, Gstp1, Gstt3, Gucy1b2, Guk1, Haao, Hacl1, Hbs1l, Herpud1, Hibadh, Hikeshi, Hmga2, Hoga1, Hopx, Hpgd, Hrg, Hspa5, Hspa8, Iah1, Ibsp, Idh3g, Ifrd1, Igfbp3, Immt, Imp4,
Inhbe, Irf2bpl, Isg20l1, Isoc2b, Jade1, Jun, Kank1, Katnbl1, Kcna2, Kdelr1, Khk, Kiaa1191, Kifc1, Klf15, Klk1b3, Lactb2, Lage3, Lamtor2, Lamtor4, Larp4b, Ldhd, Lhpp, Lias, LOC100912041, LOC120101643,
Lrp6, Lyz2, Manf, Mccc1, Mcee, Mcrip2, Med17, Mgat3, Micos10, Mif, Mme, Mrpl11, Mrpl14, Mrpl15, Mrpl16, Mrpl50, Mrpl9, Mrps23, Mrps25, Mrps33, Mrps5, Mrps7, Ndel1, Ndfip1, Ndrg1,
Ndufb8, Ndufs7, Nfe2l2, Nit1, Nme2, Npc2, Nptxr, Nr1h4, Nudt4, Odc1, Osgin1, Oxa1l, P4hb, Pabir1, Papss1, Pbld1, Pccb, Pck1, Pcmtd2, Pdia4, Pecr, Pef1, Per1, Perp, Pex5,
Pfdn1, Pfdn5, Pgrmc1, Picalm, Pklr, Pld2, Plpbp, Pnrc1, Pold4, Pop5, Popdc2, Ppp1r1a, Ppp1r1b, Ppp4r3a, Prdx1, Prodh2, Prpsap2, Prr5, Psat1, Psma6, Psmb7, Psmd3, Pxmp4, Pyroxd2, Rab17,
Rab5if, Rack1, Rai14, Rdh16, Retsat, Rexo2, RGD1561181, RGD1565157, Rida, Rin2, Ripk4, Rmdn3, Rnf7, Rpl10, Rpl12, Rpl23, Rpl32, Rps10, Rps11, Rps19, Rps20, Rps3a, Rps5, Rps8, Rpsa,
Rrp7a, RT1-Da, Sar1b, Sars1, Scoc, Scrn2, Sdf2l1, Sdhb, Sdhd, Selenbp1, Selenof, Selenop, Serp1, Serping1, Serpini2, Sik1, Slc25a25, Slc25a30, Slc25a33, Slc25a45, Slc27a2, Slc29a3, Slc35b3, Slc38a3, Slc3a1,
Slc4a4, Slc6a8, Slco1a1, Slk, Slpi, Smad5, Smim14, Snrnp200, Sod1, Spcs3, Sqle, Srrm2, Strn4, Sub1, Sult1a1, Sypl1, Taldo1, Tbca, Tfrc, Timm13, Timm23, Tmbim6, Tmed4, Tmem147, Tmem14c,
Tmem183a, Tmem205, Tmem252, Tmem256, Trappc6a, Trmt2a, Tsc22d1, Tsku, Txn1, Txndc15, Txnip, Tyrobp, Ube2b, UGT1A6, Umod, Usp2, Vegfa, Vmp1, Vps51, Zfp354a, Zfp36, Zwint

Down-regulated or lower (278):
Abca2, Abcb10, Acaa2, Acadl, Acadm, Acly, Acp5, Adi1, Afg1l, Aifm1, Akr1a1, Alas2, Aldh6a1, Ankrd10, Anpep, Anxa1, Anxa5, Ap2m1, Apcs, Apoo, Araf, Arl1, Atp5f1a, Atp5f1c, Atp5f1d,
Atp5mc2, Atp5pb, Atp5po, Atp6ap2, Atp6v1c1, Atrnl1, Babam1, Bckdhb, Bkgd, Bpgm, Bpnt1, Bsg, Btf3, C13h1orf115, Calm2, Calm3, Calml4, Cavin3, Cdc50a, Cdc50b, Cdhr5, Cdkn2c, Cept1, Cfl1, Cisd1,
Cisd3, Clpx, Cltrn, Cog2, Col4a1, Col4a5, Col6a3, Cops9, Copz1, Cox5a, Cpq, Cpt1a, Crtap, Cstb, Ctsl, Cx3cl1, Cxcl12, Cxxc5, Cycs, Cyp4b1, Dab2ip, Dcakd, Ddc, Defb1, Degs1,
Dgkg, Dhfr, Dhrs3, Dio1, Dlat, Dpp4, Dpp7, Dram2, Dus1l, Dusp3, Dusp7, Dynll1, Echdc2, Eef2, Ehd1, Eif2s1, Enpep, Epcam, Fahd1, Fam111a, Fbh1, Fbln5, Fbp1, Fbxo9, Fibp,
Flna, Fmc1, Fmo1, Fn3k, Fth1, Furin, Gabarap, Gatad1, Gatm, Gc, Gclc, Gdi2, Gipc2, Glb1, Glmp, Glul, Gnb1, Gpm6a, Gpx3, Gsta3, Hadh, Hadhb, Haus4, Hexa, Hif1a,
HIST1H4B, Hnrnpk, Hnrnpm, Hp1bp3, Hsd11b2, Hspe1, Htra1, Igfbp5, Igsf11, Inmt, Ip6k1, Itm2c, Ivns1abp, Kcnt1, Klc4, Pnp, Kmt2b, Krt7, Lamp1, Ldha, Ldhal1, Ldhb, LOC100125365, LOC103690178, LOC302085,
LOC685548, Lrp2, Lrpap1, Lsm10, Luc7l2, Macroh2a1, Maf, Man2c1, Manba, Marchf6, Me1, Med20, Med25, Mgp, Mob4, Mpc1, Mpp1, Mrfap1, Mrpl43, Mrpl52, Mtarc2, Nat8f3, Ndufa10l1, Ndufa5, Ndufb10,
Nedd4, Nid2, Nit2, Nnt, Nrep, Nudt7, Osbpl9, Pacsin2, Pah, Pcbp1, Pcolce, Pdcd6ip, Pdia3, Pgam1, Pitpnb, Plcg1, Ppdpf, Prc1, Prdx2, Prelid1, Proc, Prph, Prss8, Psma5, Psmd2,
Psmd4, Ptcd3, Ptgr2, Ptpn23, Pttg1ip, Rab11a, Rab29, Rarres2, Rbp1, RGD1564906, RGD1565889, Rheb, Rnf10, Rnpep, Rpl39, Rps15, Rtl8a, S100a16, Sc5d, Scp2, Selenow, Sert1, Sesn1, Slc17a5, Slc19a1,
Slc22a12, Slc25a4, Slc31a2, Slc40a1, Slc7a12, Slc7a7, Smpd1, Snn, Snw1, Sod2, Sostdc1, Sparc, Spp1, Spp2, Sptbn1, Stmn1, Stt3b, Sult1c2a, Sumo3, Swi5, Tagln, Tceal9, Tcp1, Tff3, Tfg,
Tgm2, Tgoln2, Thada, Timm8a1, Tmcc2, Tmem50b, Tmem51, Tmlhe, Tmt1a, Tns1, Tpcn1, Tpp1, Tpt1, Trim32, Tst, Tubb4b, Uap1l1, Ugdh, Upb1, Uqcrh, Uso1, Vdac2, Wbp2, Xpo7, Yipf1,
Ywhah, Zfx, Zfyve21

Set: Carbon Tetrachloride-400 mg/kg in Corn Oil-Rat-Kidney-3d
